Gene list: CPC007 HA1E 24H-BRD-A74983348-10.0
Species: Homo sapiens
Database: Enrichr library LINCS L1000 Chem Pert
Set type: genes differentially expressed after treatment with a drug or compound
Resource: https://clue.io/

Up-regulated or higher (36):
CYTH1, RRAGA, ASF1A, ARFRP1, BCR, TFDP2, KCNK15, ART1, NPTN, ARHGEF17, ATP5PD, NR0B2, RNF34, ID4, FOXM1, ADK, INVS, NR0B1, IGHM, CTTN, NPM1, ATP2B1, ACTL8, ARHGAP25, CACNB2,
GARRE1, TM4SF1, APRT, POLR1C, AP3S2, DSN1, CDH17, ACO2, CD320, DDX19A, CPNE6

Down-regulated or lower (35):
- WASHC3 (WASH complex subunit 3)
- HNRNPM (heterogeneous nuclear ribonucleoprotein M)
- PPP2R5D (protein phosphatase 2 regulatory subunit B'delta)
- DCAF11 (DDB1 and CUL4 associated factor 11)
- CAPN6 (calpain 6)
- NIPSNAP1 (nipsnap homolog 1)
- KAT8 (lysine acetyltransferase 8)
- CDC14B (cell division cycle 14B)
- CCN1 (cellular communication network factor 1)
- KAT7 (lysine acetyltransferase 7)
- GPHN (gephyrin)
- APOA1 (apolipoprotein A1)
- KHDRBS3 (KH RNA binding domain containing, signal transduction associated 3)
- CLCN7 (Cl-/H+ antiporter 7)
- CAPG (capping actin protein, gelsolin like)
- CYSLTR1 (cysteinyl leukotriene receptor 1)
- ENDOU (endonuclease, poly(U) specific)
- ADSL (adenylosuccinate lyase)
- BICC1 (BicC family RNA binding protein 1)
- LOX (lysyl oxidase)
- LIMCH1 (LIM and calponin homology domains 1)
- IDH2 (isocitrate dehydrogenase (NADP(+)) 2)
- FAM222B (family with sequence similarity 222 member B)
- HTR3A (5-hydroxytryptamine receptor 3A)
- ENPP1 (ectonucleotide pyrophosphatase/phosphodiesterase 1)
- SLC22A1 (solute carrier family 22 member 1)
- MAU2 (MAU2 sister chromatid cohesion factor)
- AKR1C3 (aldo-keto reductase family 1 member C3)
- PLXDC1 (plexin domain containing 1)
- ABHD6 (abhydrolase domain containing 6, acylglycerol lipase)
- CD4 (CD4 molecule)
- ATP5F1D (ATP synthase F1 subunit delta)
- PRY (PTPN13 like Y-linked)
- ALDH6A1 (aldehyde dehydrogenase 6 family member A1)
- CYP4F11 (cytochrome P450 family 4 subfamily F member 11)
